Organism: Homo sapiens
Source: Harmonizome dataset Tahoe Therapeutics Tahoe 100M Perturbation Atlas
Set type: drug perturbation
Association: gene-drug perturbation associations by differential expression of gene following drug perturbation
Measurement: gene expression by RNA-seq

Increased expression (100):
IMMP2L, CADM2, PRKG1, TEAD1, HMGA2, TRIO, EGFR, TSHZ2, GBE1, MYOF, FNDC3B, AFF4, GMDS, FAM13A, AGAP1, KAZN, HSP90AA1, LPP, ZMIZ1, NBEA, SCD, IGF2R, THSD4, KDM4C, CTBP2,
FRMD6, ATP11A, MBD5, PLOD2, PDE10A, TRIM9, NFAT5, FLNB, ZFHX3, NDRG1, JMJD1C, SMYD3, MEIS2, EXOC4, DNAJB6, ARIH1, HIVEP2, PARD3B, ADIPOR2, FMNL2, EGLN1, SUPT3H, ANO6, PFKFB4, KDM5B,
ARB2A, SHROOM3, JARID2, FLNA, HSPH1, ERC1, EXT1, NCOR2, VPS13B, EGR1, CUX1, ASPH, ANK2, HOOK2, RBPJ, ATP6V1H, TSC22D1, PCM1, INO80, PLS3, INTS6, FOXO3, HBP1, AGO2, KAT6B,
ZNF407, GNPDA1, VPS13D, FNIP1, RABGEF1, PHF21A, LATS2, DOCK4, MSRB3, HOOK3, SEPTIN11, ABCC5, TBC1D22A, AFF3, SERTAD2, FARS2, TTC3, SPTBN1, RABGAP1L, FOXN3, GLS2, SLC2A3, HERC4, GTF2IRD1, LPIN2

Decreased expression (100):
VIM, MT2A, HSP90B1, MEST, RPS6, PTMA, GAPDH, RPS2, CENPF, PABPC1, PEG10, ZNF292, NUCKS1, MGP, RPL34, HMGB2, TMSB4X, RPS24, RPL26, RPS12, PRRC2C, TOP2A, SOX4, RPS23, RPS8,
RPL11, RPS19, ARL6IP1, RPL19, RPLP0, RPL23, CALR, RPLP1, RPLP2, RPL17-C18orf32, QKI, RPL12, RPL7, RPS27A, HMGA1, RAD21, MEOX2, MIS18BP1, RPS14, PHIP, RPL37A, NAP1L1, TPX2, RPL37, NPM1,
RPL36, RACK1, TM9SF3, ZFP36L1, MATR3, RPS3, RPS4X, DNAJC1, RPS13, HNRNPA2B1, MKI67, EEF2, RPS10, COL1A2, PNISR, CENPE, PDIA6, IER3, ITGAV, WBP11, SEPTIN7, PELI1, RPL32, RPS25, RBM25,
B2M, PSMA7, CANX, HSP90AB1, SQSTM1, KIF11, TPT1, TAX1BP1, RPL7A, ARHGAP21, S100A9, ASPM, SET, RPS21, PCBP2, LMO4, IRF2BP2, RPS17, RPL31, TUBB, RPL5, BCOR, RPS16, ERO1A, HNRNPU

Gene set: Retinoic acid_AN3 CA
Retinoic acid perturbation in AN3 CA cell line (Tahoe Therapeutics)
